Gene list: CPC006 T3M10 6H-trichostatin a-10.0
Species: Homo sapiens
Database: Enrichr library LINCS L1000 Chem Pert
Set type: genes differentially expressed after treatment with a drug or compound
Resource: https://clue.io/

Up-regulated or higher (101):
CUL4B, DNPH1, CAPN9, PSMD9, PROS1, APMAP, CEACAM3, CASKIN2, HLA-DRA, NOP14-AS1, AVEN, COPS8, ADAMTS7, IGFBP1, DTX2, SKIC2, CCDC144A, KLHL20, KCNA2, P4HTM, ARF3, ETAA1, CPNE6, ESYT1, CADM4,
CCNA2, XK, FOXO4, FBXO24, CMA1, ATXN2L, BABAM2, CLN5, LYN, DPY19L2P2, TCP10L3, MELK, FBXL12, DNAH3, ZNF586, APOE, PLS1, ARHGAP28, PRCP, ARHGAP19, APIP, GAPDH, GALK2, ELK1, ANKRA2,
HSPH1, AK2, C6orf62, CSTA, COL1A1, CLN3, NMRK1, ABR, BAP1, ALDH6A1, CUL3, FASTKD5, C11orf71, MTF2, LAMA3, INE1, GADD45A, ENDOU, RETREG2, ACOX1, TEDC2, ORC1, RAI14, AURKA, ACADL,
IGHM, DNAJB1, IQCH, CREG1, CDC14B, MAP3K4, CTNNA1, COL18A1, CD81, NR4A3, SLC5A6, ANGEL2, CA12, APOA1, COPS7B, MLLT11, CCNA1, ARHGAP11A, ANKRD12, DUSP7, H2BC21, ZNF91, DRD1, NRXN2, DSG2,
BAX

Down-regulated or lower (70):
- INF2 (inverted formin 2)
- DMAC2L (distal membrane arm assembly component 2 like)
- CEP104 (centrosomal protein 104)
- JPT2 (Jupiter microtubule associated homolog 2)
- BHLHE40 (basic helix-loop-helix family member e40)
- ABCA4 (ATP binding cassette subfamily A member 4)
- CLDN7 (claudin 7)
- APEH (acylaminoacyl-peptide hydrolase)
- TNFRSF11B (TNF receptor superfamily member 11b)
- NIPSNAP1 (nipsnap homolog 1)
- SPICE1 (spindle and centriole associated protein 1)
- ASGR1 (asialoglycoprotein receptor 1)
- ITCH (itchy E3 ubiquitin protein ligase)
- DTNA (dystrobrevin alpha)
- BTK (Bruton tyrosine kinase)
- AURKA (aurora kinase A)
- HAVCR1 (hepatitis A virus cellular receptor 1)
- FPGS (folylpolyglutamate synthase)
- TUBB6 (tubulin beta 6 class V)
- TXNRD1 (thioredoxin reductase 1)
- ATP2B2 (ATPase plasma membrane Ca2+ transporting 2)
- LYRM1 (LYR motif containing 1)
- PHKB (phosphorylase kinase regulatory subunit beta)
- ASMT (acetylserotonin O-methyltransferase)
- BCAT2 (branched chain amino acid transaminase 2)
- DPYSL4 (dihydropyrimidinase like 4)
- UTP25 (UTP25 small subunit processome component)
- DAXX (death domain associated protein)
- AKAP13 (A-kinase anchoring protein 13)
- SFN (stratifin)
- KLHL25 (kelch like family member 25)
- PPP1R17 (protein phosphatase 1 regulatory subunit 17)
- ARMC9 (armadillo repeat containing 9)
- CDHR1 (cadherin related family member 1)
- GNAT1 (G protein subunit alpha transducin 1)
- RUVBL1 (RuvB like AAA ATPase 1)
- ATP6V1E1 (ATPase H+ transporting V1 subunit E1)
- ARHGAP25 (Rho GTPase activating protein 25)
- NPR2 (natriuretic peptide receptor 2)
- ITFG2 (integrin alpha FG-GAP repeat containing 2)
- CCDC81 (coiled-coil domain containing 81)
- CCDC25 (coiled-coil domain containing 25)
- ESD (esterase D)
- TMEM258 (transmembrane protein 258)
- FBXO11 (F-box protein 11)
- CUL5 (cullin 5)
- NRBP1 (nuclear receptor binding protein 1)
- CEP57 (centrosomal protein 57)
- OXA1L (OXA1L mitochondrial inner membrane insertase)
- HUS1 (HUS1 checkpoint clamp component)
- ZNHIT6 (zinc finger HIT-type containing 6)
- CD247 (CD247 molecule)
- BAHCC1 (BAH domain and coiled-coil containing 1)
- CLIP1 (CAP-Gly domain containing linker protein 1)
- FERMT2 (FERM domain containing kindlin 2)
- AKR1C1 (aldo-keto reductase family 1 member C1)
- BBS4 (Bardet-Biedl syndrome 4)
- SH3BP5 (SH3 domain binding protein 5)
- FGA (fibrinogen alpha chain)
- JMJD6 (jumonji domain containing 6, arginine demethylase and lysine hydroxylase)
- IFNA2 (interferon alpha 2)
- CXCR4 (C-X-C motif chemokine receptor 4)
- RASGRP2 (RAS guanyl releasing protein 2)
- ATP9A (ATPase phospholipid transporting 9A)
- SIGLEC8 (sialic acid binding Ig like lectin 8)
- ERLIN1 (ER lipid raft associated 1)
- AGO2 (argonaute RISC catalytic component 2)
- ARB2A (ARB2 cotranscriptional regulator A)
- DTL (denticleless E3 ubiquitin protein ligase adapter)
- ADAMTS8 (ADAM metallopeptidase with thrombospondin type 1 motif 8)
